Organism: Homo sapiens
Source: Enrichr library LINCS L1000 Chem Pert
Set type: genes differentially expressed after treatment with a drug or compound
Resource: https://clue.io/

Up-regulated or higher (142):
CLOCK, ARID4B, PGGT1B, UBR7, LIMK2, TCTN1, ITGB3, INO80B, ADCY9, ULK2, CPD, PATJ, ACAD8, ACAA2, NRG1, CCND2, CSK, MEIS3P1, PPP2R5C, COPZ1, MAP2K2, PTN, MT1G, EIF2B3, PRR14,
ENTREP3, USP22, NSDHL, ITPR1, MPZL1, CCDC86, NBR1, MARS1, KDM4A, OR7A5, AASS, PCDHB17P, ANKRD34C, ATN1, KLK8, CA4, ACLY, DTNA, LOC145678, SNHG20, TAPBPL, NCR3, GABBR2, ANGPT2, CDH3,
LOX, USP7, HAVCR1, ITGA4, USP15, HNRNPA3, PRKX, PPIE, TXNRD1, PMP22, CALHM2, HUS1, ATP6V0A1, GOLT1B, TBC1D1, CAV2, GPR137, LRPAP1, MAP7, ERO1A, PNP, SYNRG, NPBWR2, KIR3DL1, DTX2,
KATNA1, PPFIBP2, AKAP13, HTR5A, LILRA5, ADGRG1, PPFIBP1, PPP1CA, KCNMA1, MEAK7, GPHN, ABCC6, KDM5B, NCAM1, PHKA1, FTSJ1, NRIP2, GRIK1, JUN, OGFOD1, IPO9, RPS6KB1, RELB, GCLC, CHAC1,
PGAM1, IFT122, PDGFRA, GULP1, ISYNA1, DBI, DNMT1, GATA2, ZWINT, IGF1R, PLPBP, TAFAZZIN, XK, NOX4, IGFALS, WASHC3, HUNK, PRPF18, EPS8, ANKRD12, MLEC, DKFZP434A062, NRIP3, RPA2, ZXDB,
IREB2, PAN2, FSD1, IL22RA1, DSN1, DLGAP4, CHRDL1, UCP3, IFT20, ETV2, KCNK5, MTMR7, SFRP1, IFNW1, TJAP1, H2BC8, CALU

Down-regulated or lower (89):
BLOC1S1, PRKACA, CAPRIN2, TNFRSF4, BHMT2, DOHH, CYP3A43, ATP2A3, BANF1, GAL, CEBPE, ASGR2, ACVR2B, ABCA2, CALU, CYP19A1, FGFR2, ACOT9, DNAJC4, ZNF862, CDK16, SLC25A16, ARTN, CDH2, ACKR4,
ARL6IP4, ALDOA, COL8A1, BNIP3, SEC61A2, AKR1B1, EEF1D, GATA3, GALR3, CLEC1B, ABHD5, IFNA2, CD24, HSPH1, PRB1, HEG1, ICAM1, NIBAN1, PVRIG, HADHA, EVA1B, ABCD1, HCG4B, H2AC11, SPX,
ADGRB3, ARHGAP25, NIPSNAP1, CENPS, SNTB2, TOR1A, C6orf62, AP1M2, BTC, CD7, ESRP2, HADHB, CEP135, ATXN7L1, CEACAM5, STAMBP, CFLAR, ASPH, CLDN7, IGHM, CASP3, BMP1, QTGAL, ACYP2, DHRS2,
AQP1, SLC35F6, CEP83, DIPK2B, DYNC2LI1, BAHD1, BCAT1, EEF1A1, MEF2C, MELK, RASGRF1, ESS2, ABCF3, ADAMTS7

Set: CPC006 SKM1 6H-akti-1/2-9.1
